# BRD-A18328003_GDC-0980_A549_24_h_10_um

Organism: Homo sapiens
Source: Harmonizome dataset LINCS L1000 CMAP Signatures of Differentially Expressed Genes for Small Molecules
Set type: small molecule perturbation
Association: gene-small molecule associations by differential expression of gene following small molecule perturbation
Measurement: gene expression by L1000 assay

Increased expression (130):
RAB9A TBCA EIF4B MNT CPQ DALRD3 BTF3 TRDV3 TMEM135 HINT1 UBXN1 PGLS BEX3 HBP1 CEP57 SNHG32 LTBP3 GDI2 HLA-E CREBL2 ABLIM1 EIF2S3 CD7 HEBP1 SELENOP
PHYH CCDC92 ANXA4 CAMLG ST13 RELB MARCKS CCL5 KYNU PITPNC1 IRS2 CAV2 DOCK9 KLHL24 CD55 CD93 VDAC1 HSD17B11 IFI6 PDGFC ERAP1 LGALS8 RPS14P3 GPR137B ABCG1
MET OPTN PCBP2 PDGFD DUSP6 APOD MAFF RIPOR2 RPL38 MTMR11 H2AC6 RASSF2 ETHE1 MINDY1 FOSB KIZ CCNG2 RPL15 EGFR LXN SAT1 DEPP1 DUSP4 GOLGA8B FOXN3
TSC2 ZNF277 ATP9A EIF3E NT5E CXCL10 TFPI PIK3IP1 YPEL5 STK10 PNRC1 TNIP1 WDR45 NSA2 CDKN1B HEBP2 TSC22D3 FCGBP SAMD4A TSPAN4 TPP1 IRS1 TIPARP ROBO1 GOLGA8A
1060P11.3 DNAJC12 RGS10 STAT5B PRKCH NOP53 CLEC2B HNMT DEPTOR POLR1D CAMK2N1 CCNB1IP1 CCNG1 GPX4 AMDHD2 STAB1 SLC25A6 NPM1 FZD5 CDC50B IFIH1 ALDH5A1 N4BP2L1 FOXO4 ACOT9
IGBP1 LETMD1 RPL36 SH3BGRL IFITM1

Decreased expression (190):
RAD51AP1, CKAP4, GINS2, POLA2, SLN, CKS1B, PKP1, TUBG1, SLC47A1, LMNB2, GINS1, PSMC3IP, BRCA1, CDC7, SHCBP1, CDC20, WDHD1, KIF20A, POLR3K, SMC4, FABP5, TIMELESS, RAD54B, CXCL14, GRWD1,
NCAPH, MCM3, KIF23, ASPM, FAM111A, BIRC5, SPC25, SUV39H1, H2BC8, GINS4, RACGAP1, CHEK2, AQP3, PBK, P3H2, NUDT1, LUM, FGFR4, CDK2, ANP32E, CENPN, GINS3, NCAPG2, CDC6, CSE1L,
PPP1R3C, FANCI, AURKB, ANP32A, MYCBP, BUB1, KIF18B, YKT6, CSRP2, CKS2, RFWD3, NDC1, KIF14, H2AX, DNA2, PYCR1, NEIL3, KIF11, DKK1, EIF4EBP1, FBXO5, STIL, RRM1, MCM4, RRM2,
SPAG5, PSAT1, DLGAP5, VRK1, IGFBP5, LMNB1, UBE2C, TMPO, PGC, TYMS, CENPA, SNRPA1, SKP2, ORC6, SMC2, MCM10, MAD2L1, MKI67, NCAPG, KRT19, TPD52L1, HMMR, CDC45, CALR, TIPIN,
ASF1B, ATAD2, CDK1, STRA13, PHGDH, CDCA3, S100A8, DSCC1, RAD51, RNASEH2A, AURKA, UCHL5, RAD54L, RAB5IF, FKBP14, CCNF, SDC1, FEN1, CCNA2, RPA3, RGS2, HMGCS1, ECT2, NEK2, TRIP13,
PCLAF, COL1A2, TPX2, EZH2, FOXM1, USP1, KIF4A, ZWINT, RFC3, NUSAP1, SNRNP25, HJURP, CCNE2, KRT5, S100A9, CDKN3, EXO1, TNNT1, KIF15, TPPP3, MCM2, MYBL2, RFC5, TUBA4A, E2F8,
MELK, CIT, PLK4, CEP55, RFC4, RFC2, DTL, PTGDS, POLE2, MCAM, PRC1, GCLM, CCP110, ESPL1, ACAT2, HAT1, TK1, AK1, MCM5, CSTA, ELANE, GTSE1, LSM4, DBF4, LMO4,
CENPU, OIP5, EMP2, LTF, TTK, DHFR, SDF2L1, RAD51C, MYBL1, DHCR24, CDC25A, CDCA8, BAZ1A, RGS4, GGH
